Gene list: CPC013 HCC515 6H-s1040-10.0
Species: Homo sapiens
Database: Enrichr library LINCS L1000 Chem Pert
Set type: genes differentially expressed after treatment with a drug or compound
Resource: https://clue.io/

Up-regulated or higher (53):
REX1BD, DNAL4, CCNA2, TRIM13, DNAH3, TNFRSF4, GFPT1, AURKA, EFCAB14, GRID2, CBLL1, JADE2, AQP1, BCAT1, SNX6, ALDH7A1, HOMER2, GCAT, HLA-DRA, EHD1, CDC5L, GREM2, AGL, MLLT11, KDSR,
ALG8, HRH3, BCR, ARID4B, DHRS7, CRYGA, EXT1, ARID5B, BCLAF1, UTP14A, ATXN2L, FYN, CERS4, BNIP3, NXT1, CASP10, EPHA3, ETS2, CDC40, CLDN7, TATDN2, PSMD10, IGF1R, CYP4A11, YME1L1,
ADPRM, GSTM1, DCUN1D4

Down-regulated or lower (67):
TCFL5, MAP2K3, TUBB6, MEAK7, CPNE6, ANKRD12, ZFAND5, CASKIN2, NOTCH1, GNRHR, CUL5, KCNJ5, JAK1, PRDM2, OLFML2B, EP300, OAZ2, NPHS1, NOX4, HAVCR1, CD40, EPB41L1, CNOT4, NFKBIE, RREB1,
TRAM2, LHX1, CALU, COX7B, CUL9, NPEPL1, BNIP3, ENTREP3, IFNA14, AMDHD2, ARHGAP28, P2RY14, ITIH4, NTRK2, LPAR2, ITGB5, GM2A, DKK3, CXCR5, OR7C1, TSPAN3, CLN3, DTNA, ARL2BP, IL12A,
LPCAT4, GHITM, DIPK1A, CYTH1, NPHP4, RPA1, CD81, ASAP2, CYP2A7P1, PMS2P5, SMYD3, GRIK1, BRD3OS, ANO10, NOX1, PPP1R14B, CAPZA2
